BRD-K64890080_BI-2536_LNCAP_24_h_1.11_um
Homo sapiens, Harmonizome dataset LINCS L1000 CMAP Signatures of Differentially Expressed Genes for Small Molecules

Set type: small molecule perturbation
Association: gene-small molecule associations by differential expression of gene following small molecule perturbation
Measurement: gene expression by L1000 assay

Increased expression (102):
GALC, ENC1, GSTM3, FBXO2, IFI27, RHOBTB3, GATA6, RNASE1, LAPTM5, H2BC5, REG1A, TGFBI, BNIP3L, RAB31, FKBP1B, DNAJC6, TENT5A, PNMA8A, CEMIP2, ID1, REG3A, SCG5, H2BC21, ISG15, MT1E,
EPHB2, 1060P11.3, DAPK1, TLE1, SLC24A3, NRCAM, STXBP1, S100A12, SAT1, LAPTM4B, TXNIP, H2BC6, JAK1, FOLR1, FABP7, PDLIM5, JUN, CYBB, H1-2, MT1F, DMXL2, MT1X, TACC1, MT1H, SCARB2,
GSTP1, H3C10, ID3, KYNU, CDC20, MT1G, FAM50A, WASHC4, HEPH, CDH17, H2BC8, MT1HL1, PLA2G7, C5AR1, CPS1, CADM1, MSRB2, H2AC6, GMPR, FCGR2C, SAMSN1, GLUL, ANXA3, NPC2, TAX1BP3,
SH3BGRL, SERPINI1, FUCA1, PRAF2, PNOC, GPR137B, CTSB, IL1R2, TLR4, H2BC4, SNAP25, THBS1, BASP1, PLS1, H2BC7, BEX1, LDOC1, RBP1, OLFM4, NRG1, FEZ1, ALDH2, ALDOC, LMO2, RRAGC,
H2BC9, FGB

Decreased expression (103):
TNC, ZDHHC6, ETV1, PERP, COL15A1, GABRP, CD2, COL14A1, PLAAT4, CANT1, MGP, LY6E, GALNT7, LRIG1, NUPR1, PDCD4, TFAP2B, SYNM, FBLN1, SLC29A1, MUC16, PIP, GUCY1A1, LRRC17, SORBS2,
TLCD3A, DPP4, IFRD2, ESR1, KRT23, ANO1, STEAP3, PCOLCE, AKAP1, DCTD, PROM1, GZMK, ITM2A, SLC38A1, CEBPA, RPL39L, CKAP4, F12, BHLHE41, SRSF7, IGHM, RNF167, TACSTD2, MYBPC1, LPL,
RAP1GAP, MCM3, SFRP1, CXCL9, PPIB, MYLK, MTHFD2, AQP3, SERPINE2, PRKCH, NIBAN1, GPM6B, S100P, UAP1, NOLC1, PYCR1, NKG7, RAD23B, KRT7, MYC, HOXC6, SPDEF, KAZN, MUC5B, DEPTOR,
ACKR1, HMGA1, GNL3, FRZB, KRT14, CCL19, SLC5A6, MAMLD1, EFS, SPON2, ICAM3, STC2, CD200, TSC22D3, HLA-DQB1, DDAH1, ANK2, CXCL13, RRS1, PAM, MYH11, AZGP1, INPP4B, LTF, C1QBP,
KRT17, PLAC8, SYNE3
